CPC019 HEPG2 6H-BRD-K60067222-10.0
Homo sapiens, Enrichr library LINCS L1000 Chem Pert

Set type: genes differentially expressed after treatment with a drug or compound
Resource: https://clue.io/

Up-regulated or higher (85):
- SIGLEC8 (sialic acid binding Ig like lectin 8)
- ZNHIT6 (zinc finger HIT-type containing 6)
- CSHL1 (chorionic somatomammotropin hormone like 1)
- PRDM5 (PR/SET domain 5)
- IGFBP1 (insulin like growth factor binding protein 1)
- ODAD2 (outer dynein arm docking complex subunit 2)
- ZWILCH (zwilch kinetochore protein)
- ATF7IP2 (activating transcription factor 7 interacting protein 2)
- KLHL20 (kelch like family member 20)
- H1-1 (H1.1 linker histone, cluster member)
- IFT122 (intraflagellar transport 122)
- GCAT (glycine C-acetyltransferase)
- IL11RA (interleukin 11 receptor subunit alpha)
- ZSCAN2 (zinc finger and SCAN domain containing 2)
- PRR14 (proline rich 14)
- KIAA0509
- C5 (complement C5)
- DLGAP2 (DLG associated protein 2)
- SYTL2 (synaptotagmin like 2)
- HESX1 (HESX homeobox 1)
- BFSP1 (beaded filament structural protein 1)
- ZRSR2 (zinc finger CCCH-type, RNA binding motif and serine/arginine rich 2)
- KANSL2 (KAT8 regulatory NSL complex subunit 2)
- AURKA (aurora kinase A)
- ZNHIT2 (zinc finger HIT-type containing 2)
- ATXN2L (ataxin 2 like)
- CD47 (CD47 molecule)
- ACTL7A (actin like 7A)
- P2RY2 (purinergic receptor P2Y2)
- CRB1 (crumbs cell polarity complex component 1)
- ART3 (ADP-ribosyltransferase 3 (inactive))
- HIC2 (HIC ZBTB transcriptional repressor 2)
- ZNHIT3 (zinc finger HIT-type containing 3)
- IFT74 (intraflagellar transport 74)
- ZSCAN18 (zinc finger and SCAN domain containing 18)
- TNFRSF11B (TNF receptor superfamily member 11b)
- MAPKAPK2 (MAPK activated protein kinase 2)
- IPO9 (importin 9)
- NABP1 (nucleic acid binding protein 1)
- TGM2 (transglutaminase 2)
- HYAL4 (hyaluronidase 4)
- INPP5B (inositol polyphosphate-5-phosphatase B)
- ZNF79 (zinc finger protein 79)
- PRPF18 (pre-mRNA processing factor 18)
- CA14 (carbonic anhydrase 14)
- CDKL3 (cyclin dependent kinase like 3)
- CDC14B (cell division cycle 14B)
- CD93 (CD93 molecule)
- TBC1D16 (TBC1 domain family member 16)
- DCAF11 (DDB1 and CUL4 associated factor 11)
- ULK2 (unc-51 like autophagy activating kinase 2)
- GZMK (granzyme K)
- KDM4A (lysine demethylase 4A)
- SMAD3 (SMAD family member 3)
- AKAP8 (A-kinase anchoring protein 8)
- JPT2 (Jupiter microtubule associated homolog 2)
- CTRB2 (chymotrypsinogen B2)
- TAPBPL (TAP binding protein like)
- RAB11FIP2 (RAB11 family interacting protein 2)
- NPY4R (neuropeptide Y receptor Y4)
- AFF1 (ALF transcription elongation factor 1)
- GNA15 (G protein subunit alpha 15)
- CD40 (CD40 molecule)
- NRP1 (neuropilin 1)
- ZNF783 (zinc finger protein 783)
- PPP2R5D (protein phosphatase 2 regulatory subunit B'delta)
- KIDINS220 (kinase D interacting substrate 220)
- THRA (thyroid hormone receptor alpha)
- COCH (cochlin)
- NOX1 (NADPH oxidase 1)
- PTPN21 (protein tyrosine phosphatase non-receptor type 21)
- TFDP2 (transcription factor Dp-2)
- ZNF787 (zinc finger protein 787)
- TNPO2 (transportin 2)
- PPIA (peptidylprolyl isomerase A)
- GRM5 (glutamate metabotropic receptor 5)
- KCNA2 (potassium voltage-gated channel subfamily A member 2)
- CLN8 (CLN8 transmembrane ER and ERGIC protein)
- AKR1C1 (aldo-keto reductase family 1 member C1)
- NRXN2 (neurexin 2)
- CD63 (CD63 molecule)
- IL12A (interleukin 12A)
- COQ6 (coenzyme Q6, monooxygenase)
- ATF2 (activating transcription factor 2)
- RERGL (RERG like)

Down-regulated or lower (27):
- COL5A3 (collagen type V alpha 3 chain)
- ATP2B2 (ATPase plasma membrane Ca2+ transporting 2)
- BMP7 (bone morphogenetic protein 7)
- CALML5 (calmodulin like 5)
- PPP1R17 (protein phosphatase 1 regulatory subunit 17)
- TMEM109 (transmembrane protein 109)
- CDK10 (cyclin dependent kinase 10)
- BRD4 (bromodomain containing 4)
- ZNF443 (zinc finger protein 443)
- ANGPT2 (angiopoietin 2)
- HCG4B (HLA complex group 4B)
- MTCL1 (microtubule crosslinking factor 1)
- ST6GAL1 (ST6 beta-galactoside alpha-2,6-sialyltransferase 1)
- ADCY2 (adenylate cyclase 2)
- KCNJ5 (potassium inwardly rectifying channel subfamily J member 5)
- ECEL1 (endothelin converting enzyme like 1)
- DDX10 (DEAD-box helicase 10)
- RPP38 (ribonuclease P/MRP subunit p38)
- DR1 (down-regulator of transcription 1)
- CYP3A43 (cytochrome P450 family 3 subfamily A member 43)
- CCND3 (cyclin D3)
- NALF2 (NALCN channel auxiliary factor 2)
- ABCG1 (ATP binding cassette subfamily G member 1)
- PAIP1 (poly(A) binding protein interacting protein 1)
- CDK17 (cyclin dependent kinase 17)
- OPLAH (5-oxoprolinase, ATP-hydrolysing)
- ATXN7L1 (ataxin 7 like 1)
